Gene set: CPC014 PC3 24H-l-6307-10.0
Species: Homo sapiens
Database: Enrichr library LINCS L1000 Chem Pert
Set type: genes differentially expressed after treatment with a drug or compound
Resource: https://clue.io/

Up-regulated or higher (67):
- ABHD6 (abhydrolase domain containing 6, acylglycerol lipase)
- AGFG2 (ArfGAP with FG repeats 2)
- ALDH3A2 (aldehyde dehydrogenase 3 family member A2)
- AOX1 (aldehyde oxidase 1)
- AP1S1 (adaptor related protein complex 1 subunit sigma 1)
- ATP2A3 (ATPase sarcoplasmic/endoplasmic reticulum Ca2+ transporting 3)
- ATP5PF (ATP synthase peripheral stalk subunit F6)
- ATXN1 (ataxin 1)
- BEX4 (brain expressed X-linked 4)
- BTN3A2 (butyrophilin subfamily 3 member A2)
- CACNA1I (calcium voltage-gated channel subunit alpha1 I)
- CLIP1 (CAP-Gly domain containing linker protein 1)
- CYP1A2 (cytochrome P450 family 1 subfamily A member 2)
- CYP51A1 (cytochrome P450 family 51 subfamily A member 1)
- DCAF11 (DDB1 and CUL4 associated factor 11)
- DGAT1 (diacylglycerol O-acyltransferase 1)
- DIP2C (DIP2 acetate--CoA ligase C (putative))
- DMWD (DM1 locus, WD repeat containing)
- DRD3 (dopamine receptor D3)
- EEF1E1 (eukaryotic translation elongation factor 1 epsilon 1)
- EIF3A (eukaryotic translation initiation factor 3 subunit A)
- ELAVL1 (ELAV like RNA binding protein 1)
- ERO1B (endoplasmic reticulum oxidoreductase 1 beta)
- EXD3 (exonuclease 3'-5' domain containing 3)
- EXT2 (exostosin glycosyltransferase 2)
- FAM13B (family with sequence similarity 13 member B)
- FGA (fibrinogen alpha chain)
- FRZB (frizzled related protein)
- FUS (FUS DNA/RNA binding protein)
- GADD45A (growth arrest and DNA damage inducible alpha)
- GRB10 (growth factor receptor bound protein 10)
- HSPA1L (heat shock protein family A (Hsp70) member 1 like)
- HUNK (hormonally up-regulated Neu-associated kinase)
- ID2 (inhibitor of DNA binding 2)
- IDUA (alpha-L-iduronidase)
- IFNGR1 (interferon gamma receptor 1)
- IGLV6-57 (immunoglobulin lambda variable 6-57)
- IGSF3 (immunoglobulin superfamily member 3)
- IKBKB (inhibitor of nuclear factor kappa B kinase subunit beta)
- ITCH (itchy E3 ubiquitin protein ligase)
- ITGAE (integrin subunit alpha E)
- ITGBL1 (integrin subunit beta like 1)
- ITPR1 (inositol 1,4,5-trisphosphate receptor type 1)
- JPH3 (junctophilin 3)
- KYAT3 (kynurenine aminotransferase 3)
- LEPR (leptin receptor)
- LITAF (lipopolysaccharide induced TNF factor)
- LMO4 (LIM domain only 4)
- MAB21L1 (mab-21 like 1)
- MCM3 (minichromosome maintenance complex component 3)
- MRM2 (mitochondrial rRNA methyltransferase 2)
- NPAS2 (neuronal PAS domain protein 2)
- NR4A3 (nuclear receptor subfamily 4 group A member 3)
- NSUN5P1 (NSUN5 pseudogene 1)
- PCDH1 (protocadherin 1)
- PIGF (phosphatidylinositol glycan anchor biosynthesis class F)
- RANBP9 (RAN binding protein 9)
- REEP4 (receptor accessory protein 4)
- RTL8C (retrotransposon Gag like 8C)
- SLC25A46 (solute carrier family 25 member 46)
- TAF6 (TATA-box binding protein associated factor 6)
- TAPT1 (transmembrane anterior posterior transformation 1)
- TBC1D1 (TBC1 domain family member 1)
- TCP11L1 (t-complex 11 like 1)
- TCTA (T cell leukemia translocation altered)
- WFDC8 (WAP four-disulfide core domain 8)
- ZNF451 (zinc finger protein 451)

Down-regulated or lower (83):
CLDN7 ASAP3 TMCO1 CDH15 ADAM17 ADM CD24 MVB12B CTBS AP3S2 OXCT1 GABRG2 LRRC15 GTPBP4 CREB1 PHGDH CIB2 CPNE6 BLZF1 DNAI2 CEP72 SPDL1 C2CD2 EXOSC4 ATXN7L1
BBS4 CCND1 COG7 CD79B BTC ARFIP2 CRHR1 ZNF586 ATP2A3 CD86 CAT ATF1 HLF NUSAP1 HCG4B ABCA3 HADHA AMT CHRNA3 CCL19 PTK2B GFI1B GJB5 BHLHE41 HFE
SPAG7 EXT2 FAM149B1 DAXX AKT1 ARID4B CARMIL1 RFNG LYRM1 ABCA2 NUP62 CD7 CEP85 DOCK6 ANKRA2 CCNF RFC2 CDKN2D CSH1 RETREG2 GNL3LP1 AMZ2 INTS3 COCH BLCAP
ESS2 NRG1 GRN GAPDH KXD1 ESRRA PPAT ARHGEF3
